GSE130956 0 V 3 ICARITIN HUMAN
Homo sapiens, Enrichr library RummaGEO DrugPerturbations 2025

Study: GSE130956
Set type: genes differentially expressed after treatment with a drug or compound
Resource: https://rummageo.com/

Up-regulated or higher (438):
MS4A1 LZTS3 TRIM2 GNAZ ALPK1 SULT1C4 SETD6 DGKQ MAGED4 CNOT6L NTRK2 ACTA2 GSTM2 ZBTB8B CFAP276 FBXO44 PACS1 SLC48A1 MICALL1 NR1D1 ICA1 ZNF605 ZBTB7B UBA6 SGMS2
EGR2 CKM PNMA2 ZNF841 DYRK3 ZNF853 IL10RA ZNF528 SLC22A23 PRUNE2 ZSWIM5 EDN2 ANK1 C22orf23 HGSNAT TRPM6 LOC102724428 ARFGAP3 OCRL FAM163B BEAN1 SPNS2 OSBPL2 LEFTY1 DDR1
ZNF648 MROH1 FTCD GOLT1A GOLGA3 PFKP RNF169 ENTHD1 INSM1 RGPD2 ERAP2 JAG2 LBX1 RAB3B DRAXIN TRIM8 DBNDD1 EPHB2 ADM2 MGAT4A CA10 NOTCH2NLR DCAF10 MFHAS1 ADGRB3
USO1 BEGAIN CD5L BTG2 CAMK2N1 CXADR ERICH1 NBPF4 SLC2A4RG CAMTA2 PLEKHG5 OSBP DOCK9 OVOL1 SEMA4D LYNX1 TP53INP1 PANX2 SEC24B TMLHE ZNF160 LYPD6B VWF LRRC41 SNPH
RFNG ARHGEF10 SH3RF1 ATP12A OBSCN SSTR5 UFSP2 ARLN EPX MYZAP ARAP2 ZNF630 SACK1H RCAN2 IFNLR1 CBFA2T3 DOCK5 NRARP IL24 ZNF578 MMP12 TRPV1 RORA CCDC136 PTPRF
SDR16C5 RELA NBPF26 TRIM31 INSRR CEP170B CPTP SHC3 ZNF836 ASPA TPPP ABCA10 SHANK1 CRABP2 KCNN3 PLCG2 ZNF793 ABR AMZ1 SLC6A9 ZSWIM4 FAM241A LRRC75A SIN3B ZFYVE28
PLEKHF1 PCNX1 GDF15 HSPA4L MXRA8 MB MAP3K6 PIWIL2 MEF2A CXCR4 KDR TMEM192 ALS2CL NBPF6 ZNF331 ZMAT1 CNTN4 YBEY ALDH5A1 HELZ2 SLC37A1 CLDN9 TDRP TRIB1 STIM1
TRIM56 MYORG G3BP2 ZNF827 SALL3 APOBEC3F FHIP1A LMO2 PIP4K2C GARIN5A LCT ADGRE2 TRAPPC11 UPK1A PIK3R6 INSR CCDC24 EBI3 EXOC7 ZIM3 DOK7 NTNG2 BIK NKX2-8 RNF144B
TRIM43 RNF10 MYH14 OPCML OLFM1 SYNPO ZNF275 ADAM8 KMT5B NKX2-2 USP9Y UTY TLCD2 FBXW7 SCYL1 UBE2R2 PPP1R13B MMP26 CERS1 C2orf72 ASPHD1 PDE4DIP AJM1 PXT1 TP53
MYO1A FDCSP SLC16A5 PRSS51 PRAF2 DTX4 SRP72 ICAM5 TMEM63A PRKCZ RIMBP3C APOBEC3C PELI3 PSD2 F11R CHST9 NXN FASN TSPAN31 TBKBP1 VSTM2B CYP2E1 BAZ2A ZNF512B RAB36
CDRT15L2 TRIM6-TRIM34 ZNF667 RIMBP2 KLHL38 HSPG2 FOXI3 SLC6A13 CBX4 RBAK-RBAKDN OR51M1 ISM1 EPHB4 BBS1 NOS1AP TNFRSF1B TCERG1L NHLH2 RBM38 SLC26A1 PPP1R15A PRR36 TMEM234 ATP9A NT5DC3
ABCA2 NRBP2 CORO2A ELOVL7 NINJ1 SLC1A1 ISCU KRTAP13-2 PRAG1 ING3 TAS1R3 TNFAIP3 C1D AP5B1 AZIN2 CHST15 CCPG1 CXCL16 CCDC149 EIF1AY GIMAP5 EPB41L1 CCNI ITIH5 S1PR3
SEC31A ZNF469 FDXR NOA1 KLF11 MARCHF9 RNF41 IGHMBP2 GALNT14 DUSP15 SLC22A15 ATRX GOLGA6B ARL4C KLRF1 ADGRF4 C1orf226 DDX3Y LINGO2 BEND7 CCDC92 GPX7 SOX9 AMPD3 ABTB3
FBN3 KDF1 IDS STK32A FMNL1 SYBU KLF14 GTF2IRD2B DNMT3L BAIAP2L2 AHNAK2 RAPGEF2 FAM169A CD99 TEC FLNC PPARGC1A SEC24D CSF2RA KDM5D PATJ ABHD14B POU3F3 HERPUD1 NR3C2
FICD KIF26B TMEM8B LAMP3 GNG4 ZSCAN18 TRIM49C CSTB IDUA BRSK2 CX3CL1 NKX1-2 EPHX2 MANBA TRANK1 PLK3 LRAT SPATC1L IRX2 DPYSL4 USP43 KRABD3 TMSB4Y SLC25A45 DNAJC5
RRM2B HIVEP1 THAP6 GDPD4 GRINA CCND1 FAM43B SLC60A1 CCNG2 DUOXA1 ZDHHC9 PRKX WDR26 SERPINA12 SAMD10 WNK3 ZNF585B PABPC5 THRSP FOXO6 BAIAP2L1 TFCP2L1 TSPAN18 GALNT18 TMEM80
PPDPF TSHZ3 SLC39A14 TARS3 LARP6 SCN4B TGFB1 FLII SACK1G PSG4 FAM107B PPP3CA BLTP1 GSDME RILPL1 NUDT4 PADI1 PBX1 TAF11L14 AFF1 NAP1L5 TMEM74B CTXN1 NPDC1 ZER1
PEX6 MYEOV CADM1 PARP16 NDUFV3 ITGB4 UHRF2 ZMAT3 ELFN1 CERS3 ALX4 RBM11 TESK1

Down-regulated or lower (1042):
RAB3C PROSER1 CDC20 HLA-DMB LBR TMTC4 AP1S1 IL13RA2 PKIB GLI3 RMI1 IL17B CDH2 MIS18BP1 NMBR ANLN BCAS3 GALNT10 FKBP15 SNRPG KARS1 ZNHIT1 SPNS1 EIF5AL1 NAA38
PPIP5K2 GTF2H5 ARHGAP25 PARP2 BACC1 HMGCR NDUFA5 PIK3CG SLIRP ABHD3 SAR1B MVP RPS6 NDUFA2 CD248 SMC4 VWA1 NTMT1 ASF1A CLDN11 MRPL3 RPL37 GBP1 RPS10-NUDT3 PEX3
C3orf70 NOP56 NDUFB2 RPS27A PABPC4L EGFL8 ETV1 ECRG4 COTL1 FLOT1 HEYL LRRC40 CT45A10 SLAMF1 TIA1 HID1 NCAPD2 SKP1 ASH2L ETAA1 H3C7 SYT6 ECT2 HJURP BATF2
CDC7 DBF4 MEF2C CD74 TP53RK BPNT1 RPAP3 MLLT11 RUMY2 REEP5 PPP2CA BAZ1B DNAJB11 RHOBTB3 ZDHHC12 MTCL2 SPC25 ZC3HC1 FBXO5 UTP6 AIMP2 PTN SMC5 TMED7 ZNF730
AP3B1 MRPS27 KNSTRN E2F8 TTLL10 CHSY3 RPS25 SMPD4 PTPN7 IDH3B HOXD10 NHLRC1 POLK C1D DPEP3 PSMA6 ATOX1 C1QTNF3 EDEM2 MYNN SPA17 HNRNPA1 CDC5L ZNF22 RNASEH2B
TAB2 NUS1 SRFBP1 CASP8AP2 TMBIM6 MXD3 RAD54B RPS7 TP73 LPAR6 TM9SF2 TDRD12 NSUN5 ACLY GTF3C6 HNRNPL PTBP1 RNF26 CDCA2 NAALAD2 TP53TG3F MKRN3 KATNA1 FOLH1 RPL22L1
PCDH18 DIAPH1 USP5 NCAM2 NDUFAF5 WDR75 PLCE1 SPAAR AARSD1 MFAP3 LOXL4 ELAC2 FBXO43 UTP4 ZNF35 HMMR ZNF385D UMPS GRAP2 TMED9 RRM2 RPS15A ANXA13 CFDP1 SDHAF3
TBP DTL APLP2 TPM2 NSA2 RPS5 UST SF3B6 FXYD7 HNRNPAB LDHC FKBPL UNC5C SKA1 ACTL6A COQ3 MTREX MICU2 TRIM28 PCDHA7 DTNB SIVA1 HLA-DRA XPO1 SERINC1
STING1 DAD1 ACTR6 CHST6 SLC1A3 SAPCD2 PAIP2 TXNDC15 RPL19 GMNN PCOLCE HEG1 RBM4 KIFC1 GRIN2D MKI67 CEP152 PES1 CHCHD2 ZCCHC24 NTHL1 HMGN3 LCN10 MRPL13 SHKBP1
LHFPL2 MMADHC TMEM39A APMAP CT45A8 KLF9 NDUFV2 KCTD3 SNX3 ZW10 INSL6 AKAP7 SLC25A40 MTERF1 NUDCD2 NT5C1A PLPP6 GALNT6 DSE IRAK4 RNASE1 DPY19L1 CXXC1 CXCL14 UQCRQ
MT1A PDCD2 MKKS PNLDC1 COPG2 ATG5 VTA1 MYLK FBXO38 NDUFB4 KCNK3 TUBA1C RIOX1 KIF14 TAF1C CD48 EFNB1 MATR3 NPM1 ATP8B1 CHRNA5 RPN1 PPIH SLC25A46 SERPINA3
MOB1A ITPRID2 TOP2A PRIM1 MAT2B XRCC2 RTRAF MRPL30 GLDC GLO1 HLA-DRB1 MEPCE MYG1 MYL9 ITGB6 NUDT12 SYP FGD4 MYH13 C5orf24 ULBP3 CLMP PSMD4 OPHN1 RUMY4
TENT5D GADD45B DYNLT5 SLC30A5 UCN2 SC5D LRP11 TTC21B SMIM8 ADAMTS3 ING3 DIXDC1 CPED1 PFDN1 CIPC CCT4 DGUOK ARID1B HLA-DPA1 TBCCD1 PRICKLE1 GEMIN2 RBM45 DNAJC15 RPL17-C18orf32
NDUFB5 ANXA6 NFE2L3 KLRC2 LEMD3 TALDO1 SMN2 PPP4C SLF1 RPL23 GDAP1 PDIA4 JAM3 COMMD10 PUS7L ZIC1 BICC1 B3GALT1 GDF11 STON2 CDCA3 BPGM SF3B5 ORC3 MIX23
CDC23 LRG1 POLE2 EPB41L2 ETF1 RPL30 NME8 MYO3B SMIM30 RUMY1 LY75-CD302 DLL4 MRPL42 ENTR1 NRP2 ABCC4 MACIR COX7C SNAPC1 SCN1B SREK1IP1 PM20D2 SHROOM1 NT5DC1 EFHC1
CARD18 ADGRG6 SPATS1 NCAPG2 SGO2 IQGAP3 GTF3C5 FASTKD4 NOL8 ESCO2 DLGAP5 SDHD NHP2 NME1 PNPT1 PSMC3 HLA-DMA GSTK1 BCL6B TUBA3C SRSF3 RARB H2AZ2 HEY2 KIF20A
SPDYE15 PFDN5 NFU1 XRN2 REXO5 RNASEH1 LMNB2 LLPH NOL10 EXOSC2 RUVBL2 COL5A3 IFT80 DPY19L4 VIPR2 PRKAA1 SLC38A6 H1-1 SCG3 NCAPG MAP2K6 SMARCD2 BORA ATP13A3 PRR11
DSTN NUDT1 SOAT2 SEZ6 NDUFAB1 LRP2 ZCRB1 SLC37A2 ARB2A MRPL35 DMRT2 PPARG ARHGAP18 CDCA4 SLC26A4 TEX30 MDH1 MEIS1 FGL2 COCH DOLPP1 AURKB INTS9 MYO18B AFDN
NOP16 CCNB1 ABHD13 MOG DYNC2I2 TMPO HIRIP3 FAM120B TRMT13 BSG DIMT1 CTDSPL2 CENPH KGD4 DCBLD1 HSF2 RPL31 C1QTNF2 CXXC5 GTPBP8 NECTIN3 FIS1 TEX14 RGS17 UROC1
POC5 TOMM40 CASP2 MAGEA9B COX7A2 TFB2M C11orf58 STARD4 PSMC1 HMBS RAB23 H3-7 PPIL1 HTR2B PFAS ARHGEF39 CDIPT HLA-DOA RUVBL1 LDHB HYOU1 PROC ELAVL2 H2AX GPR162
TGDS UBA1 PTTG1 PHF19 SLCO1B1 TRA2B DDX18 CHURC1-FNTB NMD3 GIN1 SEPTIN7 PRELID1 ITGA4 TTK POMP UQCRB SMAD5 OR2A42 PCMT1 FUCA2 PHB2 FANCA CSNK1G3 XPO4 NEURL1B
CDKN2C NUSAP1 HSDL2 LDOC1 RPN2 UHRF1 ACKR1 APOC1 KLRC3 PIF1 SELENOM PRDX4 LRRC45 PAK1IP1 IPO8 TCF19 SAGE1 ADGRL4 KIF2A HNRNPA1L3 ANPEP ERGIC2 F8A2 HDDC2 RPL27
PRADC1 CST4 C9orf85 PLLP BCAT1 DUS4L-BCAP29 EMCN ARHGEF19 SERPINB9 HMGB2 AAAS TCP1 RPL7A CENPK TMEM200C RABEPK MAGEA11 TMEM100 CEP20 NDUFA12 CDC25C ESPL1 CYP26A1 DYNLT1 PPHLN1
CEP41 RANBP17 MAP3K4 RPL6 PSMD13 ABCA8 RPL13A SUMF2 RPA3 NCAPD3 PTS ZC3H11B GRWD1 NCBP1 RTKN NFYB FGFR1OP2 RPS12 RBMS3 GPRC5D AP1S2 PPIE RMND1 SLC35B2 MRPL12
GNG7 BZW1 SLC17A9 RPL15 SHMT1 TM4SF18 F8A3 PBK IFI16 COX7B DCAF13 RWDD1 ACTR5 ACP7 SEMA6B JKAMP JADE2 ARL15 HSPA12A TWF1 MED21 SNX5 NDUFS6 CCDC14 BZW2
DUS3L CMSS1 CEP78 TBCA DEK GHR WDR62 KPNB1 CEP162 ISL2 COL16A1 PFKFB3 CENPW HNRNPA0 COMMD1 LYRM7 STRN HELB HOXD11 AFAP1L2 ITPA EIF4A1 MMS22L SYNPO2 TUBG1
GAK EZH2 C6orf120 BTN3A3 PIGM SLC5A6 CDC25B ZNF207 SPDL1 NOMO3 NRTN HMSD PPFIA2 FAM114A2 CPSF2 PRIMA1 GNPNAT1 STARD3NL TRIM59 GTF3A SRI RPL35 CDCA7L TRDMT1 PLOD3
SCG2 G2E3 L3HYPDH CEP83 MRPL51 PCNX4 PGGT1B KNL1 NOL11 HSPA4 HSPB6 SLC12A2 CNTROB TIMM10 UBAC2 PRDM13 CDK5RAP2 MAMDC2 SLC5A4 COX5B HAPLN1 CT45A5 MMP15 QTRT2 SCO1
HOXA11 BICD1 KCNJ10 CCNC SPAG5 CIITA ARL6IP6 PRMT1 ACOT11 RPL9 APAF1 MOB4 LMNB1 MRPL47 HMGB1 MEMO1 PAXIP1 THOC3 NOSIP POT1 MMAB PRMT5 SNRPB TMEM167A ZDHHC20
MRO HNRNPA2B1 NOP58 CYB5R4 THEM4 SEPTIN8 RLIG1 ATG10 TXN2 FOXO1 BOLA3 SLC9D1 SEC22A AKR1E2 SDF2L1 DNM1L PSMC2 ALG5 OSR1 OGFRL1 MCCC2 ATRAID GPRIN1 RBL1 TPD52L1
SORL1 CTSC ESF1 RPL27A RBM24 CAPZA2 TECR CST2 TUBGCP3 TUFM KLHDC8A PHAX HEXB KCNK5 LRRN3 NDUFS4 PPP1CA ATP6V1D SFT2D1 PSMC6 HSBP1 CPAP HEATR3 KIF18A POGLUT1
CCT2 CALU LDLR HSPE1 ARF5 SYNCRIP CABP4 L3MBTL3 RAD51C ITGB5 FBL FAR2 STEAP1 COPZ1 FANCB OLFML3 CCT6A AKR1B1 TCOF1 TUBA4A ERGIC1 DCPS RPUSD4 AKAP6 SCAF8
EIF2S1 NDFIP2 MAGOHB RHEB LATS1 HMGA2 CHRNA9 LYZ PRRX1 NCAPH LIN28B RPL14 ATP5MC2 C22orf31 ADM5 MRPS31 ORC5 TNFRSF10D SATB2 GPALPP1 INSIG1 MEST MTFR2 NEK2 PSMB1
CCNG1 PPP1R12B RBP1 RPL18 ERI2 GPR180 RBMX RTN4IP1 ZCCHC10 NLGN1 CTAGE8 GUCY1B1 FXYD3 PSMB3 BUB1B PLBD1 RBM3 PCDHB7 MTAP NELL1 COL8A1 QKI ENPP2 HAUS7 ISY1-RAB43
BSCL2 MYH8 PHIP IFT56 TMEM181 ANXA1 IFITM1 CD164 MED16 COXFA4 ELP3 ENPP1 MTRF1L TENM4 TPP2 FKBP3 KIF6 AKAP12 RSL24D1 JPT1 DDX11 RPL7 PPP3R1 AK6 HDAC2
GNG2 EBF3 FABP5 PRKD1 FOXRED1 TFDP1 GTPBP10 CAND1 RFWD3 AVPR2 PABIR2 TLR4 RASSF4 PPIC CYP1B1 PIMREG XRCC4 TAOK2 DEPDC1B RPS23 TARBP2 LYRM2 IPO5 SUCLG1 HNMT
KIF4A MRPS22 LAMB1 SLC26A2 RIOK2 CALD1 RPL21 PHB1 PRSS21 PEG10 DHFR PLK1 HORMAD1 DEPDC1 PRPF4 CADM3 SOCS3 CEP192 TUBB4B RMDN1 UGP2 BPIFA2 FGF7 SANBR CD93
MANEA CENPF MEIOC SFPQ PTPRZ1 CSF1 SLC25A19 UBE2B LOXL1 NDUFAF4 MAT2A UBB TSPYL4 LEPROT LSM8 WTAP TSPYL5 RCN3 FAXC UXT MRPL18 HPRT1 GLB1L SPARC CCNE2
EXOSC8 KANSL1 CNRIP1 UBE2S SURF4 RPL26L1 SLC35A1 PCDHGA6 DCTPP1 ERMARD PITRM1 CCDC25 TBPL1 PAGE5 KIF18B ANKH TADA2A ATP5PO OAF NUP188 IPO11 TGFBI SSRP1 NAPRT EME1
CFI TET3 CDC40 JCAD REXO2 SCRG1 EMILIN1 AATF CENPE MAGEB2 SLC5A12 POGLUT2 LSM5 SSR3 OAZ1 HLA-DQA1 ELP4 BIRC5 PBX3 KCNMB4 XTBD1 MRPL36 SKA3 TMTC3 POLE4
PSMA2 NUP85 RGMA XRCC5 HLA-DRB3 EARS2 SCN2A NUP43 NDC80 CNDP1 WWTR1 CNTRL RPL5 SAAL1 CT45A1 RPS14 ATAD3C CETN3 ARHGAP23 WDR18 MBOAT1 UQCRH OPLAH MCTS1 ITGB3BP
NTM RIDA GFM2 ART3 HSPA8 PSD3 P3H1 CFAP20DC JAKMIP2 PLEKHB1 KIF22 RPS11 ECHDC1 CCNH NID2 PRTFDC1 MAGEA10
